Organism: Homo sapiens
Source: Harmonizome dataset LINCS L1000 CMAP CRISPR Knockout Consensus Signatures
Set type: gene perturbation
Association: gene-gene associations by differential expression of gene A following perturbation of gene B
Measurement: gene expression by L1000 assay

Increased expression (249):
AZGP1, RTN2, CDH1, HOPX, SPRED2, LXN, RPS4Y1, DNAJA3, LTF, MT1M, LCP1, TIMP3, SCGB2A1, TCTA, HTRA1, AKAP8, LUM, KRT14, PLIN2, SLC5A6, CRYAB, SORBS2, QPRT, PODXL, COBL,
SCGB2A2, KRT23, ASPN, ACAA1, MT1E, MAFF, MT1X, PITPNC1, POSTN, FXYD3, CXCL12, HSPA1A, EGR3, NEDD9, CLDN8, TJP2, SORBS1, MT1G, MFAP3L, CD36, PACSIN2, IL17RB, KRT7, TBC1D4, AQP3,
ZYX, SRGN, PDZD2, THBS2, ADAMTS1, MT1F, DCN, WDR7, STOM, TAGLN, C1S, ADAMTS5, GABARAPL1, PALMD, RCAN1, BBOX1, AGTR1, EXOSC4, ELF5, HSPB1, PDE4B, MSMB, SCGB1D2, CLDN3, NCALD,
RRAGD, TACSTD2, BCL2A1, APOLD1, STAT5B, NDRG2, CADM1, DRAM1, ORM1, DENND5A, AKAP12, WIF1, OBSL1, RFTN1, GALNT1, MYBPC1, FOLR1, KRT17, ACTA2, VEGFA, GADD45B, EPCAM, GABRP, WEE1, CLDN4,
CAPN3, ATF3, LMO2, DSP, DIPK1A, DAXX, GRAMD2B, SLC18A1, HMGA1, RND1, TM4SF1, MMP11, KCNAB2, RIN2, IL32, YTHDF1, PXDC1, NPTX1, VCAN, HNMT, DIO1, XPO7, F3, TEK, CFI,
TGM2, UROD, IL1RN, RAB13, CX3CL1, MARCKSL1, ABLIM1, SLC6A14, GPX1, TPST2, MXRA7, OXTR, IRS2, IL6R, TRIM29, EEF1A2, DNMT3B, RAPGEF2, ANK2, GMPR, TUBB2A, ADIRF, MT1HL1, HTATIP2, NNMT,
ACAA2, SOX9, SFRP1, MT1H, PEBP1, SLC2A3, KCNF1, TCIM, AREG, SEC14L1, MDN1, LGALS3, SUGCT, BASP1, FOSL2, TNNT1, CAPN1, CAPG, NEDD4L, STK10, NUDT4, SLC16A6, RGS1, LYPD3, ACOX1,
DDA1, GPR137B, GPM6B, KLF9, FOSB, GBA1LP, HSPB8, EDN1, CES1, ID4, SPARC, ABAT, TUBB2B, GSTT2, DDX11, ITGAV, HEY1, DUSP22, RARRES2, CELSR2, C3, SIK1, PTGES, BAMBI, HEXB,
SERHL2, ALDH4A1, DLX2, HPD, DNAJB6, SEC14L2, TBX3, MINPP1, UTP14A, PDLIM3, FEZ1, SMS, PCDH1, LIMS1, CCNA2, TPP1, SPHK1, MPHOSPH8, TAL1, COL10A1, ABCA8, CSRP2, BDH2, DMD, CTH,
NCOA4, GPNMB, TXNL4A, CLDN10, CDC42EP4, MSLN, EFNA1, ALPL, NEK7, ARF3, HSPH1, PGBD5, FGF1, SH3BP4, NAB1, ACTA1, MSRB2, PAM16, CD58, CCNB1IP1, ZBED1, ZIC1, GRINA, AEN

Decreased expression (250):
SSBP2, AKR1B10, BMP4, HMGCS1, XIC, IGFBP2, FBN2, CTSZ, LEF1, LYZ, NMU, ALOX5, CLGN, S100A2, NIBAN1, MYO5C, TWIST1, FUT8, CEACAM6, CAV1, DUOX2, PITX1, HHEX, TXNDC9, NBPF10,
REG1A, RXYLT1, CXCL1, CFD, COL1A2, DKK1, ALDH1A1, RRAGA, MDFIC, ME1, LCN2, GNA11, FGFBP1, MFAP4, LGALS4, MMP1, SLC12A2, CFH, PCDH9, MX1, COL4A5, DSC2, SRC, MMP3, IFT57,
AKR1C3, FBXO11, CCR2, CLCA1, TNFAIP8, GPX2, CA9, CA12, ALDH3A1, STK39, AKR1C1, DSG3, TXNIP, RETREG1, FCGBP, GATA6, TFF2, CAV2, ANXA10, CD48, COL4A6, CDCA4, MUC4, MAOA, UAP1,
NAT1, OSR2, LOXL1, PAN2, NTS, IL13RA2, ABCC3, CX3CR1, CHAC1, KRT81, TSPAN5, POPDC3, GALNT14, IFI44, MS4A1, GAPDH, YEATS4, OLFM4, KANK2, SQLE, BRD2, TOB1, CEACAM5, MNS1, TMBIM4,
GCNT3, FZD6, FBXO5, PLSCR3, TDO2, ISOC1, DPYD, FOXD1, TM4SF4, SLC7A7, CNPY3, MAN1A1, ADORA2B, CDKN3, CASP1, LGALS13, HERC6, OAS2, CNOT2, FGL2, NR0B1, POU2AF1, CASP2, DHRS2, ELANE,
FGFR1, CKAP4, TRAM1, CASP10, PTHLH, ARTN, PTGER4, PTGFR, SLIT2, ASNS, GCA, TNFRSF17, SULT1C2, HS3ST1, GAS6, CLEC2B, DLST, APOBEC3A, PIGT, HOXC6, NOVA1, HMGB1, MALL, APIP, PEG10,
NFIC, UCHL1, TENT5A, TMEM168, RSL24D1, ARL14, REG3A, SEPTIN10, KCTD12, AKR1C2, SI, SLC35A3, ARHGEF18, COL9A2, ASPM, KIF23, ITGA8, SPAG16, IFI44L, CD40, EFNA5, MS4A6A, MATN2, PDIA5, NDNF,
CREB1, IL7R, C1orf174, ADO, AMIGO2, SPINK1, ITGA10, GUSBP3, HOXD1, IFIT1, PLBD1, ESR1, SLCO1B3, HLA-C, CEP55, IFT122, WNT5B, STEAP1, RPL23AP7, FCMR, NELL2, ITGB3BP, CD2, LOC283683, TCL1B,
BCLAF1, IL16, PTGS1, FCGR2A, TREM2, ERBB3, NCK2, CA2, DLGAP5, KIF20A, SRSF1, BCAT2, EIF4G1, RASA4, SPIN1, CASP8, MACROH2A1, CSTA, NR1D2, ARSJ, CXCL8, COL2A1, MLXIP, HNRNPH3, IFT52,
ADORA3, MZB1, FCGR2B, IPO13, ACSL4, MS4A3, SH3TC1, SPC25, TPD52L1, ANP32A, PTPN13, CTSE, MUC2, TMA16, RSRC2, SAP30, CHRM3, HSPA2, RAB25, MNDA, ARHGEF28, MOXD1, HSPA5, LAPTM4B, S100A11

Gene list: IFNA14
interferon, alpha 14.  (NCBI Entrez Gene Database, 3448)
Link: https://ncbi.nlm.nih.gov/gene/3448
